Organism: Homo sapiens
Source: Enrichr library RNAseq Automatic GEO Signatures Human
Set type: genes differentially expressed between conditions of a GEO RNA-seq study

Up-regulated or higher (250):
AC009022.1, ACTB, ACTG1, ADAT2, ADD2, ADGRF1, AFG3L1P, AGAP14P, AHRR, AHSA2P, AL589743.1, ALDOA, AMDHD2, AP000347.2, ARHGAP21, ARHGEF1, ARL17A, ARL6IP1, ASF1B, ASXL1, ATG2A, BAG6, C1orf174, CAD, CBFA2T2,
CCNA2, CCNB1, CCNF, CDC25B, CDC42BPA, CDK18, CDKN2C, CDKN3, CELSR1, CEP55, CFLAR, CHST10, CICP14, CITED2, CLPTM1, CNN2, COL11A2, COL18A1, COL1A1, COL6A1, COPE, COQ8A, CRAMP1, CREBBP, CSPG4P5,
CTC-360G5.8, CTD-2574D22.6, CTD-3074O7.11, CTSA, CYB5R3, CYP4F3, DBF4B, DBP, DGCR8, DHRS2, DSC3, DSEL, DUXAP9, DYNC1H1, EFHD1, EGLN3, EP400, EPB41L1, EVC, FADS1, FAM157A, FAT4, FBLN5, FLNA, FLNC,
FOXG1, FOXM1, FOXN3, FOXRED2, GAS1, GJA3, GOLGA8A, GRIN2D, GRN, GSN, GTF2IP13, GTF2IP20, GYS1, H2BC4, H3C10, HDGF, HERC2, HGSNAT, HIP1R, HLA-DQA1, HP1BP3, HSPA1B, HSPA6, HTT, HUWE1,
IGF1R, IGF2BP1, IL18BP, INPP5D, IRS4, ISYNA1, JARID2, KCNC3, KIF20A, KRT8, LAMA1, LENG8, LINC01347, LIPT2, LMO7, LRP10, MAGED1, MAML3, MAVS, MCM5, MDC1, MDFIC, MDK, MED25, MGRN1,
MIDEAS, MN1, MRNIP, MTCL2, MYORG, NAV1, NBEAL2, NBPF8, NCR3LG1, NDE1, NEURL1B, NPIPA1, NUCB1, NUP210, OBSCN, ORC6, PAIP2B, PASK, PBLD, PCDH10, PCDHGC4, PCNX2, PEDS1, PFN1P2, PIEZO1,
PIK3C2B, PIM1, PITPNM2, PKD1P6, PKM, PLCG2, PLOD1, PLTP, POLR2A, POMGNT1, PPDPF, PRKACA, PRKCG, PRKCSH, PRPH, PRRC2A, PTOV1, PTPRS, PTPRU, PTTG1, PXN, R3HDM2, RBM3, RCC2, RHEBP2,
RIMBP3, RNF103-CHMP3, RNF157, RNF26, RORB, RP11-1212A22.4, RP11-178L8.4, RP11-274B21.2, RP11-2C24.9, RP11-384K6.6, RP11-512M8.5, RREB1, RSRP1, RUSC2, SACK1D, SCARB1, SEC16A, SELENON, SETD1B, SH3PXD2A, SIK1, SIPA1L3, SLC25A23, SLC27A4, SLC43A2,
SLC67A2, SORCS2, SOX9, SPEN, SPTAN1, SRRM2, SRSF8, STIMATE-MUSTN1, STK35, STX16, SULT1A4, SULT1B1, SUMF2, SUN1, SZT2, TECR, TEX14, TICRR, TJAP1, TLE4, TLN1, TLNRD1, TMEFF2, TMEM184B, TP53,
TP53I3, TRAK1, TREX2, TRIM28, TRIM45, TROAP, TSPYL2, TTLL3, TTYH2, TUBA1A, UBALD2, UBAP2L, UBE4B, UCP2, VANGL1, VGLL4, WBP2, WDR74, WSB1, WTIP, WWP2, YBX3, ZNF514, ZNF789, ZRSR2P1

Down-regulated or lower (250):
TRIT1, SMC2, SCAPER, CHORDC1, WAC, RIOK1, KRTAP19-1, ZNF148, FSD1L, COG3, TAF9B, THUMPD2, MT-ND2, AC009060.1, KDM5B, PHF21B, ATP23, PPP1R12A, TARS1, PPP2R5E, CH17-264B6.3, PHF20L1, KIDINS220, CEBPZ, H2BC11,
BIRC5, ZNF654, DDX10, RASSF1, SGO2, UBXN2B, SPECC1L-ADORA2A, SERBP1, DEPDC1, PRPF39, SEC62, FMC1-LUC7L2, ZNHIT3, ZNG1C, PPP2R2A, CDCA2, DPY30, FAM184A, MT-CO2, NOP58, MTATP6P1, NEDD1, SRBD1, MAP3K1, TRIM23,
SCFD2, PSRC1, PIBF1, CFAP57, POLQ, DDX50, ZMYM4, IQCH, ZZZ3, UCHL5, TMEM100, UTP4, SLC39A6, RP11-321N4.5, STK38L, ESF1, RUMY2, POMZP3, SMC6, SHISA4, DDR2, GZF1, TVP23C-CDRT4, NEMF, CDC27,
TDG, SP3, SNHG32, RPGRIP1L, RP13-1032I1.10, DLGAP5, ATAD2, NCAPG, ALKBH8, BUD31, AEN, DPY19L4, EIF3A, SULT1A3, MTHFS, RP5-994D16.12, TRMT13, BAG4, BUB3, LAMTOR3, ZNF473, LRCH2, HMMR, MT-ATP6, MORC3,
CNOT10, IFT88, JUN, G2E3, PRC1, TYW1, GGNBP2, SSTR1, ITFG2, NDUFC2-KCTD14, CSE1L, SLC1A3, IFT81, HNRNPF, HDIP1, AC002398.9, KRCC1, CARS1, DNAL4, ZBTB21, ABHD10, SYS1-DBNDD2, RP4-613B23.5, RPL17-C18orf32, ZBTB11,
TAOK1, SRP19, C5orf34, NDC80, DTNA, COBLL1, MARCHF7, RIMBP3B, CMAS, MOAP1, MGAM, DAAM1, SDE2, KDM3A, PPP6R3, GADD45A, CENPE, ZNF79, AP000304.12, CCT6A3P, CCAR1, RLF, OXR1, SMG1P5, CDCA3,
AC026248.1, KLF10, TBCA, RP11-466H18.1, EIF2S2, ST7L, CBLL1, DNAI4, MTNAP1, POLR1F, RP11-691N7.6, DUSP8, PI15, PPIP5K2, TATDN1, NME1, TOP2A, H4C14, RSBN1, CA2, PITPNB, RSF1, RPS10-NUDT3, KIF4A, SERTAD4,
ZNF343, CEP290, SERAC1, BOD1, NET1, CHAC2, LCORL, EFL1, SPDL1, CEP295, ATF3, EMC9, USP15, CPEB4, GH1, BUB1B, NME7, POC5, APC, PPIG, RUNDC3A, ENOX2, TRMT11, ATRX, CFDP1,
AC011330.5, LNX2, BORCS7-ASMT, RIOX2, CYLD, FRS2, CNOT4, WASH4P, RP3-403A15.5, ZNF146, ARMCX3, RBM14-RBM4, SASS6, AL513412.1, MMUT, PELI2, ATG101, RP11-468E2.2, AFF4, WDR73, AC009302.2, CGGBP1, LMAN2L, EIF2B2, CASS4,
RPS18, IQGAP1, CCT6A2P, LTN1, LMBRD2, NFKBIL1, SLF1, AL513122.2, ZBTB38, RRN3, OVGP1, UIMC1, RPS17, RPL38, PBK, PLK4, ARK2N, FAM133B, HEATR3, OBI1, MT-ATP8, ZFR, RSRC2, GALNT18, SAP30L

Set: Foxm1 Hek293T Reconstituted Isoforms GSE126564 3
Study: GSE126564
